# BRD-K26756394_VE821_HCC515_24_h_3.33_um

Organism: Homo sapiens
Source: Harmonizome dataset LINCS L1000 CMAP Signatures of Differentially Expressed Genes for Small Molecules
Set type: small molecule perturbation
Association: gene-small molecule associations by differential expression of gene following small molecule perturbation
Measurement: gene expression by L1000 assay

Increased expression (32):
1060P11.3, ASNS, ASS1, CD47, CRISP3, CTSD, CXCL8, DDIT3, EIF4EBP1, FTH1, GARS1, GNPDA1, GPNMB, GULP1, HPGD, ISG15, LMO3, NQO1, NRP1, PLK2, PSMB8, PTX3, PYCR1, RPS4Y1, SLC3A2,
SLC7A11, SPINK2, SQSTM1, SRGN, SUCLG2, TSC22D3, VAT1

Decreased expression (57):
- ID1 (inhibitor of DNA binding 1)
- GSTA1 (glutathione S-transferase alpha 1)
- VCAM1 (vascular cell adhesion molecule 1)
- SERPINA3 (serpin family A member 3)
- LDLRAD4 (low density lipoprotein receptor class A domain containing 4)
- DMD (dystrophin)
- AK4 (adenylate kinase 4)
- SNRPD3 (small nuclear ribonucleoprotein D3 polypeptide)
- TNFSF10 (TNF superfamily member 10)
- CRELD2 (CRELD disulfide isomerase 2)
- BTG2 (BTG anti-proliferation factor 2)
- SYNM (synemin)
- HES1 (hes family bHLH transcription factor 1)
- ALDH2 (aldehyde dehydrogenase 2 family member)
- ID3 (inhibitor of DNA binding 3)
- AFP (alpha fetoprotein)
- GPC3 (glypican 3)
- MGP (matrix Gla protein)
- TPM1 (tropomyosin 1)
- SERPINA1 (serpin family A member 1)
- PTGIS (prostaglandin I2 synthase)
- PLXNB2 (plexin B2)
- NBL1 (NBL1, DAN family BMP antagonist)
- XIST (X inactive specific transcript)
- SEMA3C (semaphorin 3C)
- MICAL2 (microtubule associated monooxygenase, calponin and LIM domain containing 2)
- COL3A1 (collagen type III alpha 1 chain)
- RPL37A (ribosomal protein L37a)
- TMT1A (thiol methyltransferase 1A)
- PLBD1 (phospholipase B domain containing 1)
- DLK1 (delta like non-canonical Notch ligand 1)
- MXRA7 (matrix remodeling associated 7)
- CAV1 (caveolin 1)
- TES (testin LIM domain protein)
- FAS (Fas cell surface death receptor)
- WEE1 (WEE1 G2 checkpoint kinase)
- COL1A2 (collagen type I alpha 2 chain)
- IRF8 (interferon regulatory factor 8)
- GPX3 (glutathione peroxidase 3)
- SMAD7 (SMAD family member 7)
- POSTN (periostin)
- MN1 (MN1 proto-oncogene, transcriptional regulator)
- ALB (albumin)
- FABP5 (fatty acid binding protein 5)
- COQ8A (coenzyme Q8A)
- MYCBP (MYC binding protein)
- FABP7 (fatty acid binding protein 7)
- CLU (clusterin)
- SNX10 (sorting nexin 10)
- CNN3 (calponin 3)
- TRIB2 (tribbles pseudokinase 2)
- SPARC (secreted protein acidic and cysteine rich)
- CADM1 (cell adhesion molecule 1)
- FGFR3 (fibroblast growth factor receptor 3)
- LTBP2 (latent transforming growth factor beta binding protein 2)
- TSPAN13 (tetraspanin 13)
- CES1 (carboxylesterase 1)
